Gene list: JAK3 knockdown 96h PC3
Species: Homo sapiens
Database: Enrichr library L1000 Kinase and GPCR Perturbations
Set type: genes differentially expressed after knockdown, knockout, mutation or overexpression of the named gene
Resource: https://clue.io/

Up-regulated or higher (300):
ABCB11, ABCD3, ACOX1, ACOX3, ADAM18, ADAM20, ADAM23, ADAMTS20, ADAMTS8, ADRA1A, AFF4, AGXT, ALDOA, ANO2, AP4E1, APAF1, ARFRP1, ARHGEF15, ARMH3, ARPC5L, ASCC3, ATF5, ATG4B, ATOSB, ATP2B3,
ATP5F1B, ATP6V0D1, ATP8B3, B3GALT1, BOK, BTN2A2, BTRC, BUD31, C14ORF56, CA5A, CARD14, CATR1, CCAR2, CCDC57, CCKAR, CD28, CD40LG, CDH9, CDK13, CDX4, CEP250, CERNA1, CFAP68, CGGBP1, CHRNA4,
CHRND, CLDN14, CLEC4M, CMA1, CNTNAP3B, COX6C, CPN2, CRCP, CRCT1, CRHR1, CRYBB3, CYP19A1, CYP2A7P1, DCLK2, DDX27, DECR1, DELEC1, DGKQ, DKFZP434C153, DLGAP4, DOCK9, EDRF1, EEA1, ELAC1, EPB41L4A,
EPN3, ERICH1, ESR2, ESRRB, ETF1, EVC, EXOSC1, F13B, FAM193A, FBXW10B, FETUB, FHL5, FLJ13224, FLJ20712, FOXC2, FOXK2, FOXL1, GAB1, GAK, GALK2, GARNL3, GFOD2, GFRA3, GNA12, GNAI3,
GNRH1, GPLD1, GPR107, GPR25, GRAP, GRIK1, GRIN1, GSTCD, H2AC18, H2BC15, H4C5, HAAO, HCN4, HECW1, HERC2, HMHB1, HMOX2, HNRNPA2B1, HOXD1, ID2B, IGHV5-78, IMPDH1, INO80D, ITSN2, JAK3,
KALRN, KCNB2, KIF25-AS1, KIF3C, KLKB1, KNL1, KPNA1, KRTAP4-7, LATS1, LGI2, LIMK1, LINC00115, LINC00472, LLPH, LOC100131825, LOC100507164, LOC145678, LOC729164, LOC730227, LPAL2, LRFN4, LRRC75B, LYZL6, MAGEB4, MAGEC2,
MAP3K13, MARK4, MASP2, MEAK7, MEF2A, MEGF9, MIOS, MOB1A, MPPED1, MTRF1L, MUSK, MYCT1, MYEF2, MYF5, MYO5A, MYO9A, NCDN, NDST2, NDST4, NDUFAF5, NEUROD4, NEUROG2, NOP14-AS1, NOS1, NPFF,
NPPC, NPY2R, NPY4R, NRIP2, NUDT9, NUS1P3, NYX, OBP2A, OPRL1, OR10H2, OR2B6, OR2J2, OR3A2, OR7C1, OR7E19P, OR7E36P, PACC1, PANK3, PCDH11X, PCDHA10, PCDHGA11, PDCD1LG2, PDE6H, PDHX, PDIA2,
PHLPP2, PITPNA, PITX3, PKD2L1, PKD2L2, PLA2R1, PLCB2, PLCH2, PLK3, PMFBP1, POU6F2, PPARA, PPARD, PPP4R2, PRAMEF12, PRDM9, PREX2, PRKX, PRO2964, PRX, PTPRB, PTTG2, PUS7, PVT1, QSER1,
RAB6A, RAD54L2, RAG2, RAPSN, RC3H2, RPL10, RPL17, RPN1, RPS20, RPS28, RS1, RUSC2, SAA3P, SAP30L, SCAND2P, SCN10A, SCN7A, SGCD, SHANK1, SLC12A4, SLC19A4P, SLC36A1, SLC38A12, SLC49A3, SLIT3,
SNHG3, SPAG11A, SPIN2A, STK3, STS, SYPL1, TACR1, TARS1, TBC1D2B, TBX1, TCIRG1, TCP10L3, TEX13A, TFAP4, THPO, TIMCC, TIMM17B, TMEM156, TNFRSF13B, TNFSF18, TNIP2, TNNI3K, TNNT2, TNXB, TP53AIP1,
TPI1, TRIM46, TRIM48, TRMT9B, TRPV5, TTC38, TTPA, UBE4A, USP36, USP46, USP48, VCX2, VPS53, VWA7, WAS, WDR44, XYLB, ZBTB40, ZHX3, ZKSCAN5, ZNF189, ZNF234, ZNF460, ZNF710, ZNF79

Down-regulated or lower (300):
MYT1, MTFR1, GTPBP1, MAML3, PART1, RPS9, TCAP, GRM6, PTGER3, CEP85, NPRL3, PROZ, NOSIP, ZNF821, FNDC11, RPS14, MYO7B, HTR1E, ZNF44, PDX1, CNGB1, DDX28, SPATA31F2P, THAP3, PKNOX1,
RBMY2FP, ENTPD2, CCR4, YJU2, KCNA10, INO80B, ASTE1, OR7E87P, CFAP410, PDHA2, EIF3F, GABRG3, DNASE1, NIF3L1, STAT5B, GPR135, HRH4, ANAPC13, XRCC3, AURKC, LRRN2, FAM182B, FAM106A, TMEM121, PPM1A,
GNAT2, C11orf16, LILRA5, CNOT3, CADM4, PKMYT1, SIRT4, DCAF15, TNKS, MAPRE3, MAP2K2, ELOA2, MKRN3, CST8, RHAG, RXRB, SLC22A17, ZNF221, KCNK10, SNX29, DNAI4, DNAH9, SLC18A1, WDR62, SZT2,
CFAP74, USH2A, NFYC, RO60, KCNH1, L3MBTL1, GUCY2F, TPT1P8, RBM34, PSD4, FANCG, NPHP4, AKAP1, VEZT, DNAJC7, MIA2, RAVER2, ZC3H7B, MAP2K5, ATXN3L, TUBB1, MED16, BAIAP2L2, BBS9, MOGAT2,
SPAG6, KAT2A, NTN3, H4C6, ATXN8OS, DNAI1, TRIM17, KIAA0087, SAP130, DRC3, CA1, PPP2R3B, THOC6, NPAS3, CABP5, OR7E24, CPAP, TOP3B, PELP1, NKX6-1, KCNC4, CDC14A, BTG4, GPATCH1, EML2,
KHSRP, LMO1, RREB1, STX11, SYN3, MYOZ3, CFAP46, GP5, TAPBP, SARS2, SSTR1, ZNHIT3, RXFP3, EIF2D, DLEC1, KRT38, NCR1, ZNF154, DHPS, MLF1, RERE, ILF3, MBOAT7, CYSLTR1, TUBB7P,
U2AF2, PLEKHG6, MC2R, AANAT, PEX5, POU3F4, ZNF408, MYLK3, COX10, SOX14, NMBR, UBC, TSGA10, GHSR, ETV2, RPL7, DTX3, LRRC23, BAG3, BNIP1, PLEKHG3, PPP1R3A, IL5RA, DNAJC4, TMED1,
LTB4R, LSM5, RPL13A, DNAI2, ZBBX, RPS16, NSA2, TSNAXIP1, UBTF, IMPG1, KCNIP2, DPH5, AKT2, DRD1, TREH, GFM1, HR44, DNAI7, RPL22, COX7C, CSNK1G1, FOXD2, B3GALT5, ZNF343, CTDNEP1,
FLT3LG, NACA4P, CFAP45, ATP5MC2, RIBC2, DDX51, SCFD1, ACTB, WNT6, GALR2, COQ8B, KIAA0586, TCP10L, CCDC30, GBX2, CEP63, KIAA1654, RPS2P45, RFC1, ATP6V1D, DRC11, NUCKS1, IL9R, MPL, ZNF16,
RNF17, NF1, SH2D3A, FMO6P, MYH13, POLR1D, PRY, NDUFA5, ZNF592, LINC00574, SPATA6L, NCBP1, UTS2, AARSD1, HMGB1, RARB, HAUS5, NUP88, TUBA8, TAF1, ABCC8, CREB3L1, KATNB1, SLC16A7, H2BC13,
TECTA, DNAAF11, LOC257152, MTOR, PLSCR2, OR5I1, ASIC4, SLC28A2, THG1L, SIRT3, AGAP2, MGAT3, CHST5, RANBP3, THRA, TDRKH, QTRT1, SCIN, PER2, RPL3, SMG1, MTF1, DNAH6, KYAT1, PPIE,
GUCA1A, CCZ1, RARG, GPHN, GPATCH4, UBE2D4, TSR3, PDE1B, CRYBA4, AMH, FSHR, ZNF550, CCDC28B, RFXAP, ECSIT, SIGLEC8, GFI1B, SPEF1, ATXN2L, NEURL1, IQSEC2, B9D1, DUSP13B, FLJ11710, FAAP24
